CPD003 MCF7 6H-candesartan-10.0
Homo sapiens, Enrichr library LINCS L1000 Chem Pert

Set type: genes differentially expressed after treatment with a drug or compound
Resource: https://clue.io/

Up-regulated or higher (53):
ABHD5, ABHD6, ACTL7A, AHNAK, AK2, ALDH6A1, ALPK1, AMZ2, ANKRD2, AP3S2, APOF, AQP1, ARHGAP35, ATG12, ATXN7L1, BABAM2, BMP8A, BTC, CD7, CDV3, CEP85, CIB2, CLDN7, CRB1, DDB2,
DNAI2, DNAJC9, EPB41L1, GABRA4, GABRP, GPATCH8, HNRNPL, IGF2R, KAT7, MAOB, NCK2, PHKB, POLR1HASP, PRY, PSMA7, SNX13, TMEM259, UTP25, VPS72, WDR26, ZNF839, ZNF93, ZNHIT1, ZPBP, ZRSR2,
ZSCAN12, ZSCAN16, ZYX

Down-regulated or lower (78):
- PPIL2 (peptidylprolyl isomerase like 2)
- PTPN2 (protein tyrosine phosphatase non-receptor type 2)
- FBXO9 (F-box protein 9)
- ZNF148 (zinc finger protein 148)
- KRT5 (keratin 5)
- PLP2 (proteolipid protein 2)
- NUDT7 (nudix hydrolase 7)
- B9D2 (B9 domain containing 2)
- LPCAT4 (lysophosphatidylcholine acyltransferase 4)
- ID4 (inhibitor of DNA binding 4)
- TM4SF1 (transmembrane 4 L six family member 1)
- NQO2 (N-ribosyldihydronicotinamide:quinone dehydrogenase 2)
- ISG20L2 (interferon stimulated exonuclease gene 20 like 2)
- ITPKA (inositol-trisphosphate 3-kinase A)
- PTPN22 (protein tyrosine phosphatase non-receptor type 22)
- ZNF329 (zinc finger protein 329)
- ACSL5 (acyl-CoA synthetase long chain family member 5)
- CDK16 (cyclin dependent kinase 16)
- ATF1 (activating transcription factor 1)
- H2BC8 (H2B clustered histone 8)
- ALDH1A2 (aldehyde dehydrogenase 1 family member A2)
- CMAS (cytidine monophosphate N-acetylneuraminic acid synthetase)
- COPS7B (COP9 signalosome subunit 7B)
- GMFB (glia maturation factor beta)
- TFAP2A (transcription factor AP-2 alpha)
- EDA (ectodysplasin A)
- RPS16 (ribosomal protein S16)
- COL1A1 (collagen type I alpha 1 chain)
- LAMP2 (lysosome associated membrane protein 2)
- HNF4A (hepatocyte nuclear factor 4 alpha)
- ZWINT (ZW10 interacting kinetochore protein)
- CTTN (cortactin)
- CAPG (capping actin protein, gelsolin like)
- ARFGEF1 (ARF guanine nucleotide exchange factor 1)
- OR10J1 (olfactory receptor family 10 subfamily J member 1)
- RB1 (RB transcriptional corepressor 1)
- ATOSB (atos homolog B)
- HTR5A (5-hydroxytryptamine receptor 5A)
- NR4A3 (nuclear receptor subfamily 4 group A member 3)
- TXNRD1 (thioredoxin reductase 1)
- ITCH (itchy E3 ubiquitin protein ligase)
- RREB1 (ras responsive element binding protein 1)
- QTGAL (queuosine-tRNA galactosyltransferase)
- NISCH (nischarin)
- HAX1 (HCLS1 associated protein X-1)
- IARS2 (isoleucyl-tRNA synthetase 2, mitochondrial)
- TEAD3 (TEA domain transcription factor 3)
- CLDN18 (claudin 18)
- ID3 (inhibitor of DNA binding 3)
- CST8 (cystatin 8)
- KRT31 (keratin 31)
- IMPDH1 (inosine monophosphate dehydrogenase 1)
- OGDH (oxoglutarate dehydrogenase)
- HTT (huntingtin)
- PMS2P5 (PMS1 homolog 2, mismatch repair system component pseudogene 5)
- CXCR5 (C-X-C motif chemokine receptor 5)
- NR3C1 (nuclear receptor subfamily 3 group C member 1)
- SHTN1 (shootin 1)
- MAPKBP1 (mitogen-activated protein kinase binding protein 1)
- IL22RA1 (interleukin 22 receptor subunit alpha 1)
- PLEKHH3 (pleckstrin homology, MyTH4 and FERM domain containing H3)
- KCNMA1 (potassium calcium-activated channel subfamily M alpha 1)
- LEPR (leptin receptor)
- BHMT2 (betaine--homocysteine S-methyltransferase 2)
- TBC1D1 (TBC1 domain family member 1)
- CD24 (CD24 molecule)
- HBB (hemoglobin subunit beta)
- ACLY (ATP citrate lyase)
- FERMT2 (FERM domain containing kindlin 2)
- PEA15 (proliferation and apoptosis adaptor protein 15)
- PIK3R4 (phosphoinositide-3-kinase regulatory subunit 4)
- ADCY9 (adenylate cyclase 9)
- TIMM22 (translocase of inner mitochondrial membrane 22)
- ICA1 (islet cell autoantigen 1)
- FFAR2 (free fatty acid receptor 2)
- NSUN6 (NOP2/Sun RNA methyltransferase 6)
- DLEC1 (DLEC1 cilia and flagella associated protein)
- MSX1 (msh homeobox 1)
